Organism: Homo sapiens
Source: Enrichr library RummaGEO DrugPerturbations 2025
Set type: genes differentially expressed after treatment with a drug or compound
Resource: https://rummageo.com/

Up-regulated or higher (1307):
A2ML1 AARS1 AASS ABCB6 ABCG4 ABHD17B ABHD17C ABI2 ABLIM1 ACBD7 ACER2 ACOT7 ACSL6 ACSS3 ACTA1 ACTL6B ACTR3B ACTR6 ACVR2A ACVR2B ADAD2 ADAM22 ADAM23 ADAMTS17 ADAR
ADCY1 ADCYAP1R1 ADD2 ADGRA1 ADGRF3 ADGRV1 ADH5 ADNP2 AEN AFAP1 AFDN AGBL5 AGPAT1 AGPAT4 AHCYL2 AIF1L AK5 AKAP12 AKIRIN1 AKT3 ALDH3A2 ALDH7A1 ALMS1 AMBP AMIGO1
AMPH ANK2 ANK3 ANKEF1 ANKIB1 ANKRD13B ANKRD24 ANKRD50 ANKS3 ANO10 ANO5 AOX1 AP2B1 AP3B2 APBB1 AQP5 ARFGEF3 ARG2 ARHGAP35 ARHGAP39 ARHGAP42 ARHGAP8 ARHGEF10 ARHGEF12 ARHGEF16
ARHGEF19 ARHGEF26 ARHGEF35 ARID3B ARIH2 ARL2 ARL3 ARMC9 ARMCX5-GPRASP2 ARNT2 ARPC1A ARSK ARSL ARTN ARVCF ASB1 ASPNAT ASPSCR1 ASTN1 ASTN2 ATCAY ATG14 ATMIN AXIN2 B3GALT1
B3GALT5 B3GAT1 B4GALNT3 BACH2 BAG4 BAIAP2L1 BBC3 BCAR1 BCAS4 BCL11B BCR BEND3 BEND4 BEST2 BFAR BFSP1 BHLHA15 BICD1 BICDL2 BLVRA BMERB1 BMP7 BMPR1A BOD1 BOK
BPHL BPTF BRSK1 BRSK2 BRWD1 BSCL2 BSPRY BTF3L4 BTRC BUB1B C13orf42 C17orf75 C18orf54 C1GALT1 C1orf198 C1orf21 C1orf210 C1QL2 C2orf15 C2orf69 C6orf132 C7orf57 CA14 CABYR CACHD1
CACNA1G CACNA2D1 CACNG7 CADM3 CADPS CADPS2 CALY CAMK2N2 CAMK4 CAMKV CAMSAP1 CAMSAP2 CAPN9 CARHSP1 CARMIL1 CARMIL2 CARMIL3 CASC3 CASKIN2 CASTOR2 CAVIN4 CBARP CBLL1 CBLN1 CBX1
CBX2 CBY1 CC2D2A CCDC112 CCDC169 CCDC177 CCDC181 CCDC24 CCDC3 CCDC40 CCDC74A CCDC74B CCDC92B CCNC CCND1 CCNJL CCNYL1 CD200 CD24 CD276 CD2AP CDC34 CDC37L1 CDC42BPB CDC50B
CDCP1 CDK5R1 CDK7 CDKL2 CDO1 CDR2L CDYL CEBPZ CECR2 CENPVL1 CENPVL2 CEP170B CEP70 CFAP20DC CFAP69 CFAP91 CFAP95 CFDP1 CGN CHCHD6 CHD6 CHD8 CHEK2 CHGA CHIC1
CHML CHMP2B CHMP4C CHRNA4 CHRNB2 CHST4 CHST6 CIB2 CKB CKMT1A CKMT1B CKS1B CLASP1 CLDN1 CLDN11 CLDN12 CLDN3 CLDN6 CLDN7 CLIC4 CLOCK CMTM4 CNFN CNKSR3 CNMD
CNN1 CNN3 CNOT12 CNTN1 CNTNAP2 CNTNAP3 CNTNAP3C COA1 COBL COL14A1 COL26A1 COL9A1 COPS6 COX7C COXFA4 CPSF2 CPT1C CRB3 CRIPTO3 CRMP1 CSNK1G3 CTBP2 CTNNA1 CTNNA2 CTNNAL1
CTNNB1 CTNND1 CTNND2 CTSF CTSV CTTN CUX2 CWF19L2 CXCL12 CYB561 CYB5A CYB5R2 CYP24A1 CYP2A13 CYP2S1 CYP2U1 CYP4X1 CYTH3 DAAM1 DAG1 DAPK1 DAZAP1 DAZL DBN1 DBNDD1
DBT DCAF17 DCBLD2 DCHS2 DCLK1 DCX DDX25 DDX4 DENND2C DFFA DHDH DIAPH3 DIDO1 DIP2C DIRAS1 DKK3 DLG5 DLGAP1 DLGAP3 DLGAP5 DLL3 DMKN DMRTA1 DNAH11 DNAJB4
DNAJB5 DNAJB6 DNAL1 DNER DNLZ DOCK1 DOCK3 DOK7 DPF2 DPH6 DPPA4 DPY30 DPYSL3 DRAXIN DRD3 DST DSTN DUSP16 DYNC1LI2 DYNC2H1 DZIP3 E2F7 EARS2 ECD ECEL1
ECT2 EDA EDIL3 EFL1 EFNA2 EFR3B EHMT1 EHMT2 ELMO3 ELOVL4 ELOVL7 ELP2 EMC2 EML1 ENAH ENOPH1 EPB41L4B EPCAM EPHA1 EPHB4 EPHX3 EPN2 EPS8L2 ERBB3 ERRFI1
ESCO1 ESRP1 ESRP2 ETAA1 EVA1A EVA1C EXD2 EXOC6B EXT1 EXTL2 EXTL3 EZR F11R FA2H FABP6 FAM131B FAM149A FAM161A FAM169A FAM177A1 FAM220A FAM221A FAM234B FAM241B FAM43B
FAM76A FAT1 FAXC FBXO21 FBXO27 FBXO28 FBXO30 FEM1B FERMT2 FEZF1 FGD6 FGF1 FGF12 FGF13 FGF4 FGFBP1 FGFR1 FGFR4 FHIP1A FHL2 FIGN FKBP1B FKBPL FLAD1 FLNB
FLVCR1 FNBP1L FOXA3 FOXD3 FOXN3 FOXN4 FOXO1 FRAT2 FRMD5 FSD1 FSIP1 FUT9 FXR1 FXYD4 FZD5 FZD9 G2E3 G3BP1 GABARAPL1 GABBR1 GABRA5 GABRB3 GABRD GADD45GIP1 GAL3ST1
GALNT8 GAN GAREM1 GARIN1B GARRE1 GCDH GCNT2 GCSH GDAP1L1 GFOD2 GFPT1 GHRHR GID8 GIGYF1 GJA1 GLI1 GLI2 GLP1R GNAL GNAZ GOLGA4 GOLGA8T GOLT1A GPBP1L1 GPLD1
GPR19 GPRC5B GPRIN1 GPRIN2 GPS1 GREB1 GRHL2 GRIN2B GRM4 GRM8 GRTP1 GSC2 GSKIP GSPT2 GSTP1 GTF2I GYG2 HAPLN3 HAPLN4 HAS3 HCFC1R1 HCN1 HDAC11 HDAC2 HDX
HELLS HERC6 HES3 HEY2 HLA-G HMG20A HMGA1 HMGB3 HNRNPL HOOK2 HPS3 HRH3 HSD11B2 HSDL1 HTR1D HTR2C HTR3A HUNK HYAL2 ICE2 ICMT IFNLR1 IFT43 IFT80 IGF1R
IGFBPL1 IGSF8 IGSF9B ILDR1 INAVA INO80D INSYN1 IPO11 IRF6 IRS1 IRS4 ITGA2 ITGA6 ITGA7 ITPR3 ITSN1 JADE1 JADE2 JAKMIP2 JAM2 JARID2 JMJD1C JMY JPH3 KANK1
KAT7 KCNA6 KCNB2 KCNH8 KCNJ10 KCNJ4 KCNMB4 KCNQ2 KCNQ4 KCNS3 KCTD1 KCTD2 KDF1 KDM4A KDM5B KHDRBS1 KHDRBS3 KIAA1143 KIAA1191 KIAA1671 KIF17 KIF1A KIF1B KIF1C KIF3A
KIF3C KIF5A KIF5C KIZ KLC3 KLHL14 KLHL25 KLHL3 KMT5B KNOP1 KPNA3 KPNA6 KRABD5 KRTAP11-1 KRTAP13-4 L1TD1 LAPTM4B LARP1 LCA5 LCMT1 LCTL LGALSL LHX5 LIN28A LLGL1
LMTK2 LNX2 LOC102724560 LPAR2 LPAR3 LPCAT1 LRBA LRP6 LRRC2 LRRC20 LRRC42 LRRC49 LRRC8D LRRN1 LRRTM4 LRWD1 LSG1 LSM14B LSR LTA4H LTBP1 LYPD6 LZTS3 MACC1 MAD2L2
MAGI2 MANEAL MAP2K6 MAP3K9 MAP4 MAP4K4 MAP7 MAP9 MAPK8IP1 MARCHF10 MARCHF11 MARCHF6 MARK1 MARVELD2 MARVELD3 MASTL MBOAT2 MBTD1 MCU MDH1 MDH1B MDM2 MDN1 MED12L MEGF10
METTL14 METTL16 METTL3 MEX3C MFAP2 MFGE8 MFHAS1 MGAT4C MICAL3 MIER3 MIS18A MLF1 MLPH MMP24 MMS19 MOCOS MOCS1 MORF4L1 MORN4 MPP2 MPP7 MPV17L2 MPZ MRPS9 MSANTD2
MSANTD3-TMEFF1 MST1R MTA3 MTOR MUC19 MUC3B MUTYH MYCN MYEF2 MYH10 MYL6B MYLK MYO10 MYO1E N4BP3 NACC1 NALF1 NANOS1 NANOS2 NAP1L1 NBEA NCKAP1 NDRG4 NDUFAF7 NDUFS5
NECTIN1 NECTIN2 NECTIN3 NEDD4L NEFL NEK8 NELL2 NES NFE2L1 NGB NGRN NKAIN1 NLN NMNAT2 NOS1AP NOVA2 NPFFR2 NPPC NPRL2 NPY2R NPY5R NR1D2 NRAS NREP NRG3
NRN1L NT5DC1 NT5DC2 NTHL1 NTMT2 NTN4 NTPCR NUCKS1 NUDT10 NUDT11 NUDT12 NUDT21 NUP43 NUP54 NUTM1 NUTM2F NXN NXPH1 OAZ2 OCIAD2 OCLN ODAD3 OGA OIP5 OLFM2
OLIG3 OPRD1 ORC3 OSBPL10 OTUD7A OTX2 P2RX2 PABPC1L2B PACSIN1 PAFAH1B2 PAFAH1B3 PAH PAIP1 PAIP2B PALM3 PALS1 PANK1 PANX1 PAPSS2 PARD6A PARG PARN PARP1 PATJ PAWR
PBX1 PBX3 PCCA PCDH1 PCDH18 PCDHAC1 PCNP PCNX2 PCSK1 PDE5A PDGFA PDLIM1 PDP2 PDYN PDZD4 PELI2 PEX5 PFN2 PGAM2 PGAP1 PGAP3 PGM3 PGRMC2 PHC1 PHF13
PHF20 PHF21B PHGDH PHIP PHLDB1 PHLPP1 PHLPP2 PHYHIP PIAS2 PID1 PIF1 PIGU PIK3C2A PIMREG PIP5KL1 PITPNC1 PJA1 PKN2 PKP1 PKP4 PLAAT3 PLAAT5 PLCB4 PLCD3 PLCG1
PLCH1 PLD2 PLEKHA1 PLEKHA5 PLEKHA7 PLEKHA8 PLEKHB1 PLEKHG4B PLEKHG6 PLEKHJ1 PLPP5 PLPPR1 PLSCR3 PLXNA1 PLXNB1 PMF1-BGLAP PNMA6F PNMA8A PNMA8C PNPLA5 PODXL2 POMC PPL PPM1B PPM1D
PPM1E PPM1H PPM1J PPP1R1A PPP1R9A PPP2R1A PPP2R2B PPP2R3B PPP4R3A PPP4R4 PRAG1 PRDM14 PRDM5 PRDX1 PRICKLE2 PRKAB2 PRKAR2B PRKCG PRKCI PRKG1 PRMT8 PROKR1 PROKR2 PRPSAP2 PRR5-ARHGAP8
PRUNE1 PRXL2B PSIP1 PSMB6 PSRC1 PTAR1 PTDSS2 PTK2 PTPN14 PTPN4 PTPRG PTPRN PTPRU PTPRZ1 PTTG1 PWWP2A PXYLP1 QSER1 RAB11FIP4 RAB15 RAB19 RAB23 RAB3B RAB3IP RAB5A
RABGAP1L RAI14 RALGPS1 RALGPS2 RAMP3 RAP1GAP2 RAPGEF5 RARG RASL10B RASL12 RASSF10 RASSF8 RB1CC1 RBFOX2 RBFOX3 RBM27 RBM7 RBMXL1 RBPMS RBPMS2 RCAN2 RCC2 RCOR2 REEP2 REPS1
RGL3 RGMA RGMB RGS9BP RHBDD3 RHBDL1 RHOV RIC3 RIC8B RIMKLA RIMKLB RIMS2 RMI2 RMND5B RNASEH2A RND1 RND2 RND3 RNF148 RNF167 RNF168 RNF182 RNF5 RNF8 RNMT
RPL39L RPP21 RPRD1A RPRML RPS6KA2 RPS6KA6 RPSA2 RRAS2 RTKN2 RTN3 RTN4R RTP1 S100PBP S1PR2 SACK1D SACK1E SACK1F SACK1G SALL2 SALL4 SAMD4B SCAMP1 SCAMP5 SCARA3 SCN5A
SCN8A SCNN1B SDC1 SDC3 SEL1L3 SEMA3D SEMA3F SEMA6A SENP2 SENP8 SEPTIN10 SEPTIN3 SERF1A SERINC2 SGCB SGCE SGSM1 SH3BGRL SH3YL1 SHANK2 SHISAL2B SIAH1 SIN3A SIN3B SINHCAF
SIPA1L1 SIRT1 SIRT5 SIX4 SLAIN1 SLC16A1 SLC19A1 SLC1A6 SLC22A23 SLC25A29 SLC25A38 SLC25A4 SLC26A5 SLC30A9 SLC35A5 SLC38A2 SLC39A10 SLC41A1 SLC4A3 SLC7A3 SLITRK3 SMAD4 SMARCA5 SMARCC1 SMARCD1
SMC6 SMOX SMPDL3B SMYD5 SNCB SNN SNRPN SNTB2 SNX33 SNX7 SOBP SORBS1 SORBS3 SOX13 SOX2 SP8 SP9 SPATA24 SPECC1 SPHK2 SPINDOC SPINK5 SPINT1 SPNS1 SPOCK1
SPOUT1 SPPL2A SPRY3 SPSB2 SPSB4 SPTAN1 SRD5A1 SRFBP1 SSBP3 SSTR1 ST8SIA3 STAU1 STC2 STEAP2 STK24 STK35 STK39 STOX1 STRBP STRIP2 STRN3 STX6 STYX SUMO2 SUPT20H
SWI5 SYNDIG1L SYNE4 SYNGR3 SYNJ2BP SYT12 SYT13 SYT14 SYT16 SYT6 SYT9 TACC2 TACR3 TAF5 TAF6 TAGLN3 TANK TARS1 TARS3 TBC1D32 TC2N TCF7L1 TCF7L2 TCOF1 TEAD2
TEAD3 TEDC2 TERF1 TEX9 TFB1M TGIF1 THAP9 THEM5 THSD4 THSD7B THUMPD1 THYN1 TIA1 TIAM2 TJP1 TJP2 TLE1 TLN2 TMEM125 TMEM151B TMEM158 TMEM171 TMEM178B TMEM198 TMEM200A
TMEM215 TMEM38A TMEM74 TMPRSS11E TMTC1 TNFRSF12A TNK1 TNMD TNRC6A TOPORS TP53 TPD52 TRIL TRIM15 TRIM2 TRIM23 TRIM24 TRIM33 TRIM37 TRIM46 TRIM54 TRIM71 TRIP10 TRMT61B TRNP1
TRPC1 TRPM3 TSPAN12 TSPAN17 TTC39A TTC39B TTLL6 TTLL7 TTYH1 TUBB TUBB3 TUBG1 TUFT1 TUG1 TULP1 TULP3 TUNAR TXNDC16 UBE2G1 UBE2K UBE2O UBFD1 UBR5 UBXN7 UCHL1
UCMA UFSP2 UGP2 UGT8 UIMC1 ULK4 UNC119B UNC13A UNC13B UNC5A UNC5B UNC79 USO1 USP22 USP25 USP28 USP43 USP44 USP46 USP48 USP53 USP54 UST VANGL2 VASH2
VEPH1 VRTN VSIG10 VSIG2 VSX2 VWA2 WASF1 WASL WDHD1 WDR48 WDR59 WDR62 WEE1 WFS1 WIF1 WNK2 WNK3 WSCD1 WTIP WWC1 WWC2 XKR4 XPO7 XTBD1 YAP1
YES1 YIPF6 YTHDF1 YWHAE ZBED5 ZBED8 ZBTB21 ZBTB3 ZBTB39 ZBTB6 ZBTB8B ZC4H2 ZDHHC22 ZDHHC23 ZFAND6 ZFP1 ZFP57 ZFR ZFYVE21 ZFYVE9 ZIC5 ZMYM1 ZMYM2 ZNF114 ZNF121
ZNF134 ZNF138 ZNF181 ZNF219 ZNF253 ZNF260 ZNF273 ZNF322 ZNF329 ZNF33B ZNF365 ZNF367 ZNF385D ZNF397 ZNF398 ZNF426 ZNF462 ZNF48 ZNF483 ZNF493 ZNF525 ZNF532 ZNF549 ZNF569 ZNF574
ZNF589 ZNF608 ZNF614 ZNF616 ZNF620 ZNF625 ZNF66 ZNF669 ZNF670 ZNF677 ZNF678 ZNF695 ZNF721 ZNF724 ZNF738 ZNF749 ZNF766 ZNF770 ZNF775 ZNF8 ZNF813 ZNF814 ZNF827 ZNF836 ZNF878
ZNF883 ZNF92 ZNF93 ZRANB1 ZSCAN21 ZSWIM4 ZSWIM5

Down-regulated or lower (1448):
ABCB10, ABCB8, ABCC4, ABHD14A, ABHD14B, ABHD2, ABI3, ABT1, ACAA1, ACAD9, ACADM, ACAP2, ACCS, ACO2, ACOT11, ACOT2, ACOX3, ACP3, ACRBP, ACSF2, ACSF3, ACSL5, ACSS1, ACSS2, ACTR2,
ADA, ADAM10, ADAM15, ADAMTSL4, ADCY7, ADGRE2, ADGRE5, ADGRG3, ADGRG5, ADIPOR2, ADORA2B, ADPGK, ADPRH, AFF2, AGAP2, AGPAT2, AGPAT3, AGXT, AHR, AIF1, AK1, AK2, AKIP1, AKNA, AKT1,
ALAS1, ALOX5, ALPK1, AMELX, AMFR, AMHR2, AMPD3, ANKMY2, ANKRD13A, ANKRD13D, ANKRD22, ANKRD36C, ANKRD44, ANKRD54, ANKRD55, ANP32B, ANPEP, ANXA11, ANXA2R, AP1M1, AP3M1, AP5S1, APAF1, APH1A, APOBEC3B,
APOBR, APOC2, APOL6, APOOL, APPBP2, ARAP2, ARB2A, ARF1, ARF6, ARFGAP2, ARHGAP15, ARHGAP24, ARHGAP25, ARHGAP30, ARHGAP6, ARHGAP9, ARHGEF1, ARHGEF2, ARHGEF3, ARHGEF6, ARID4A, ARL11, ARL2BP, ARL6IP4, ARL6IP5,
ARMH1, ARPC1B, ARPC3, ARPC4-TTLL3, ARRB1, ARRDC2, ARSA, ASB2, ASB8, ASB9, ASCC2, ASF1B, ASXL1, ATAD2, ATAD2B, ATF6, ATF6B, ATF7, ATL3, ATP10A, ATP11B, ATP23, ATP2A3, ATP5MJ, ATP6V0A2,
ATP6V1B2, ATP8B4, AUP1, B2M, B3GNT5, B3GNT8, B4GALT1, BACE1, BAG1, BANK1, BAZ1A, BCL2, BCL7B, BICD2, BID, BIN3, BIVM, BLOC1S4, BLTP2, BMP1, BMP2, BMP2K, BNIP2, BORCS7, BPNT2,
BRI3BP, BST2, BTBD19, BTBD6, BTK, C11orf21, C19orf38, C1QTNF4, C1RL, C4orf33, C5, C5orf24, C6orf89, CACNA2D4, CALCRL, CALHM2, CALHM6, CANT1, CAPN3, CAPZA1, CARD16, CARD6, CARD8, CARD9, CARS2,
CASP1, CASP4, CASP7, CASP8, CASS4, CATSPER1, CAVIN2, CBFB, CBX6, CBX8, CCDC126, CCDC167, CCDC22, CCDC32, CCDC50, CCDC57, CCDC69, CCL20, CCND3, CCNH, CCR1, CCR5, CCRL2, CD101, CD163L1,
CD164, CD180, CD1B, CD1C, CD1D, CD1E, CD244, CD300A, CD300C, CD300H, CD300LB, CD302, CD33, CD34, CD4, CD44, CD47, CD48, CD53, CD58, CD79B, CD82, CD84, CD86, CD99L2,
CDADC1, CDC42, CDC42EP3, CDC42SE1, CDCA8, CDK6, CDV3, CEACAM21, CEACAM4, CEBPA, CEBPE, CELF2, CENPB, CEP164, CEP19, CEP350, CEP41, CEP57L1, CEPT1, CERCAM, CES4A, CFH, CFLAR, CHCHD7, CHD3,
CHPF2, CHST11, CHURC1, CIAO1, CIB1, CIITA, CIROZ, CISD3, CISH, CKLF, CKM, CLEC10A, CLEC11A, CLEC4A, CLEC7A, CLINT1, CLK3, CLSTN1, CMPK1, CMPK2, CMTM3, CMTM6, CMTM7, CNRIP1, CNTRL,
CNTROB, COLGALT1, COMMD3, COPG1, COPZ2, CORO1A, CORO7-PAM16, COTL1, COX7A2L, COXFA4L3, CPA4, CPED1, CPNE2, CPQ, CRACR2A, CRADD, CRPPA, CRTC3, CSAD, CSF2RA, CSF2RB, CSF3R, CSRP1, CSTA, CTBS,
CTSH, CUEDC2, CWC25, CX3CR1, CXCL2, CXCR2, CXCR3, CXorf38, CYB561D2, CYB5R4, CYP2R1, CYRIA, CYSLTR1, CYTIP, CYTL1, DAPP1, DAZAP2, DBNL, DCAF12, DCAF6, DCAF7, DCANP1, DCK, DCLRE1C, DCTN3,
DDHD2, DDOST, DDRGK1, DECR1, DEF6, DELE1, DENND1B, DENND3, DENND4A, DENND6A, DERA, DGLUCY, DHRS7, DHRS9, DHX32, DIP2B, DIPK2A, DISC1, DLK1, DNAH1, DNAJB12, DNAJC1, DNAJC15, DNPEP, DOCK2,
DOCK8, DOK1, DOP1B, DPEP2, DPM3, DPP4, DPP7, DPP8, DRAM2, DSC3, DUSP10, DUSP28, DUSP3, DUSP5, DUSP7, DYNLT5, E2F2, EDEM1, EDEM3, EEF2K, EFHD2, EFNB1, EFTUD2, EGLN1, EHBP1L1,
EIF1, EIF2B5, EIPR1, ELF4, ELMO1, ELMOD3, ELOF1, ELOVL1, EMC7, EMILIN1, EMILIN2, EML3, EMP3, ENOSF1, ENTPD1, ENTPD5, EOLA1, ERAP1, ERCC1, ERCC5, ERG, ERMARD, ERMP1, ERO1A, ERP44,
ERV3-1, ESD, ETFA, ETFRF1, ETV6, EVL, EXOC3, EXOC6, FAAP24, FAF2, FAH, FAM114A2, FAM120A, FAM168B, FAM204A, FAM53B, FAM78A, FAM89A, FAM91A1, FAR2, FBH1, FBXO11, FBXO34, FBXO4, FBXO6,
FBXO7, FCAMR, FCSK, FDPS, FECH, FERMT3, FERRY3, FES, FGD2, FGFR1OP2, FGL1, FGL2, FGR, FILIP1L, FKBP15, FKBP5, FLII, FLVCR2, FMNL1, FNBP1, FNDC3B, FOXN2, FPR2, FRMD4B, FRMD8,
FUT7, FYTTD1, GAB2, GAB3, GABPB2, GALC, GALE, GALM, GANC, GAPT, GATAD2B, GBE1, GBGT1, GBP2, GBP5, GFI1, GFI1B, GFOD1, GGH, GGNBP2, GGT5, GHDC, GHITM, GIMAP1-GIMAP5, GIMAP6,
GIMAP7, GIT2, GK3, GLB1, GLCE, GLE1, GLIPR1, GLRX, GLYAT, GLYCTK, GMFG, GNA15, GNB4, GNG5, GNGT2, GOLGA8A, GOLGA8N, GP9, GPAT3, GPATCH11, GPCPD1, GPD1L, GPN2, GPR132, GPR15,
GPR174, GPR35, GPR42, GPR65, GPR84, GPR85, GPSM3, GPX7, GRAMD4, GRAP, GRB2, GRHPR, GRK2, GRK6, GSDMD, GSN, GSTK1, GSTM1, GSTM3, GTF2B, GTF2F1, GTF2H1, GUSB, GYPC, GZMA,
H2AZ2, HACD4, HADH, HADHA, HADHB, HAL, HBD, HCFC2, HCLS1, HDAC6, HDAC9, HEATR5B, HECA, HEG1, HELQ, HEMK1, HERC3, HEXA, HGSNAT, HHEX, HIPK3, HIVEP3, HMGB2, HMGXB3, HNMT,
HOMEZ, HOOK3, HOXA10, HOXA11, HOXA9, HOXB2, HOXB3, HOXB4, HOXB5, HOXB6, HOXB7, HOXB8, HOXB9, HOXC8, HP1BP3, HRH2, HSD11B1, HSD17B11, HSDL2, HSH2D, HTRA3, HVCN1, HYAL3, IAH1, ICAM2,
IDH2, IDI1, IDNK, IER3IP1, IFFO1, IFI16, IFIT2, IFNAR2, IFNGR1, IGBP1, IGFBP7, IGLL1, IKBIP, IKBKE, IKZF1, IKZF2, IL10RB, IL16, IL17RA, IL18R1, IL18RAP, IL1R1, IL1RAP, IL1RN, IL21R,
IL2RG, IL3RA, IL5RA, IL6R, IL6ST, IMPDH1, INCENP, INIP, INKA1, INPP1, INPP5D, INSIG1, INTS10, INVS, IPCEF1, IRAG2, IRAK3, IRAK4, IRF5, IRF8, IRF9, ISY1-RAB43, ITGA2B, ITGA4, ITGA5,
ITGB3, ITGB7, ITIH2, ITPKB, ITPR1, ITPRID2, ITPRIP, ITPRIPL2, ITSN2, JAK1, JAK2, JAK3, JCHAIN, JOSD1, KCNAB2, KCNAB3, KCNE1, KCNE3, KCNQ5, KCTD12, KCTD20, KDM1B, KDM5A, KHNYN, KIAA0930,
KIF5B, KIFAP3, KLF3, KLHL18, KLHL6, KLHL8, KLHL9, KMT5A, KRT72, KRT73, LAIR1, LAIR2, LAMP2, LAMTOR1, LAMTOR2, LAMTOR3, LAMTOR5, LAP3, LBR, LCP2, LDHA, LDLRAD4, LGALS9, LGALS9C, LIN54,
LIX1L, LMO2, LNPEP, LNPK, LONP1, LONP2, LONRF3, LOXL4, LPAR6, LPCAT2, LPIN2, LPXN, LRCH1, LRG1, LRMDA, LRPAP1, LRRC57, LRRC58, LRRC59, LRRC8C, LTBR, LY75-CD302, LY86, LYL1, LYRM1,
LYRM2, LYST, LZIC, M6PR, MACO1, MACROH2A1, MAD1L1, MADD, MAGIX, MAML3, MAN1A1, MAN2B1, MAN2B2, MANEA, MAP3K1, MAP3K11, MAP3K20, MAP3K5, MAP4K2, MAPK14, MAPKAPK3, MAPKBP1, MARF1, MAST4, MATK,
MAX, MBNL1, MBNL3, MCEMP1, MCFD2, MCPH1, MCTP1, MCTP2, MECOM, MED12, MED13L, MED23, MED31, MED8, MEF2A, MEF2C, MEIS1, METAP1, MFNG, MFSD1, MGST2, MICAL2, MICALL2, MICOS13, MIDEAS,
MITF, MKI67, MKRN2, MLC1, MLLT6, MMAB, MMP9, MMRN2, MOB1A, MOGAT2, MON2, MPV17, MPZL3, MRI1, MRRF, MS4A3, MSH5, MTA2, MTDH, MTFR1L, MTHFSD, MTM1, MTPN, MTR, MUS81,
MUSK, MX1, MXD3, MYB, MYBPH, MYD88, MYDGF, MYH13, MYH9, MYO18A, MYO1F, MYO9B, MYOF, N4BP2L2, NAA20, NAA38, NADSYN1, NAGA, NAGPA, NAPG, NBPF14, NBPF8, NCF4, NCKAP1L, NCOA4,
NCOA7, NCR3LG1, NDST2, NDUFA1, NDUFB3, NDUFB8, NDUFS2, NEK6, NEK7, NEMF, NF1, NFATC2, NFATC3, NFE2, NFKB1, NHLRC3, NIBAN1, NIN, NINJ2, NIPAL2, NIPSNAP3A, NIPSNAP3B, NKIRAS2, NKRF, NLRC3,
NLRC5, NLRP3, NME6, NMNAT1, NNT, NOD1, NOD2, NPRL3, NPY4R2, NR3C1, NRG1, NRGN, NRIP1, NRROS, NSD2, NSD3, NSMAF, NSUN4, NUCB2, NXF3, OAS2, ODF2, OGFR, OGFRL1, OLR1,
OMG, OOSP4A, OR8B3, ORAI2, OS9, OSGEP, OXR1, OXSM, P2RX1, P2RX7, P2RY14, P2RY2, P2RY6, P2RY8, P4HB, PAG1, PAQR7, PARP4, PARP9, PARVB, PARVG, PCGF5, PCLAF, PCYOX1L, PDCD1LG2,
PDCD4, PDCD6, PDE4D, PDGFC, PDIK1L, PECAM1, PEX11B, PGM2, PHACTR1, PHC2, PHF11, PHF19, PHGDH, PHYKPL, PI4KA, PI4KB, PIAS1, PIEZO2, PIGB, PIGBOS1, PIGC, PIGH, PIGO, PIGS, PIGX,
PIK3CB, PIK3CG, PIK3R1, PIK3R6, PISD, PITRM1, PKN2, PLA2G4A, PLAC8, PLAGL1, PLB1, PLCB2, PLCG2, PLEK, PLEKHO1, PLGRKT, PLP2, PLPBP, PLSCR1, PLXDC2, PM20D2, PMFBP1, PML, PMP22, PNKD,
POLE3, POLK, POLR2J3, POLR3GL, POU2F2, PPA2, PPAN-P2RY11, PPARG, PPCS, PPIF, PPIP5K1, PPM1F, PPP1R14C, PPP1R18, PPP1R3D, PPP1R7, PPP1R9B, PPP3CC, PPP4R3B, PPP6R1, PPY, PRDM8, PRELID2, PRG2, PRIMPOL,
PRKAA1, PRKCA, PRKCB, PRKCD, PRKCSH, PRNP, PRR33, PRSS57, PRXL2C, PSD4, PSMB10, PSMB8, PSTPIP1, PSTPIP2, PTDSS1, PTEN, PTGER4, PTGIR, PTGR3, PTGS1, PTK2B, PTP4A2, PTPN1, PTPN18, PTPN22,
PTPN6, PTPN7, PTPRB, PTPRE, PTPRH, PXK, PXMP2, PYCARD, PYGL, PYHIN1, PYROXD2, RAB14, RAB21, RAB22A, RAB27A, RAB31, RAB32, RAB33A, RAB37, RAB3D, RAB44, RAB5C, RAB5IF, RAB8A, RABL3,
RAC2, RAD51D, RALB, RALGAPA2, RALGDS, RAP1GDS1, RASA3, RASGRP2, RASGRP3, RASSF1, RASSF2, RASSF3, RB1, RBM18, RBM22, RBMX2, RCOR1, RCSD1, REEP4, REL, RELA, RELT, REV3L, RFK, RFLNB,
RFTN1, RGPD8, RGS10, RGS18, RGS19, RHOBTB2, RHOF, RHOG, RHOH, RILPL2, RIN1, RIOK3, RLIM, RMDN1, RNASE12, RNASEL, RNF103-CHMP3, RNF113A, RNF40, RNF6, RNFT1, RNPEP, RPL15, RPL39, RPRD1B,
RPS6KA1, RPS6KA3, RPS6KA4, RPS6KB1, RPUSD1, RRP8, RSRP1, RTF2, RTL3, RUNX1, S100A4, S100Z, SAMSN1, SAR1B, SASH3, SCAF11, SCARB1, SCARF1, SCCPDH, SCFD2, SCIMP, SCLT1, SCPEP1, SCRN3, SDCCAG8,
SDF4, SDHA, SEC24C, SEL1L, SELENOP, SELL, SELPLG, SENP5, SEPSECS, SEPTIN6, SERINC3, SERP1, SERPINB1, SERPINB6, SERPINB8, SETBP1, SETD7, SETDB2, SFMBT2, SFT2D2, SFXN4, SH2D2A, SH2D3C, SH3BP2, SH3D19,
SH3GLB1, SH3RF3, SHCBP1, SHE, SIDT1, SIGLEC10, SIGLEC12, SIGLEC5, SIGLEC7, SIGLEC9, SIK2, SIL1, SIRAL2, SIRPA, SIRPB1, SLAMF1, SLBP, SLC10A7, SLC12A6, SLC16A3, SLC17A9, SLC18A1, SLC18A2, SLC19A1, SLC1A4,
SLC22A16, SLC25A14, SLC25A19, SLC25A28, SLC25A3, SLC25A30, SLC25A40, SLC25A43, SLC25A45, SLC25A46, SLC25A5, SLC28A3, SLC29A1, SLC30A4, SLC35D1, SLC35E1, SLC35F5, SLC38A10, SLC39A11, SLC39A9, SLC43A2, SLC43A3, SLC46A3, SLC5A3, SLC66A2,
SLC7A6, SLC7A8, SLC8B1, SLCO1B1, SLFN12L, SLK, SLPI, SLX4, SMAP2, SMARCA2, SMCHD1, SMCR8, SMIM10, SMIM3, SMIM30, SMIM44, SMYD2, SMYD3, SNAP29, SNCA, SNX10, SNX14, SNX17, SNX19, SNX20,
SNX4, SOAT1, SOS1, SOS2, SP100, SP140L, SPCS3, SPG11, SPI1, SPNS2, SPOP, SPRTN, SPRYD3, SREK1, SRSF4, SSBP4, SSH1, SSH2, SSR1, SSR2, SSR4, ST3GAL1, ST3GAL2, ST3GAL4, ST3GAL5,
ST8SIA4, ST8SIA6, STAP1, STARD13, STARD8, STAT5A, STAT6, STIM1, STING1, STK10, STK17B, STK4, STK40, STN1, STON2, STX17, STX8, STXBP5, STYXL2, SUB1, SULT1A1, SUMF2, SUN2, SUPT7L, SUSD1,
SUSD3, SUSD6, SYCP2, SYK, SYNE1, SYNE3, SYNGR2, SYTL4, SZT2, TACC1, TAF1, TAFA2, TAGAP, TAGLN2, TAL1, TANGO2, TANK, TAOK3, TAPBPL, TAPT1, TASOR, TBC1D10C, TBC1D20, TBC1D5, TBC1D9,
TBC1D9B, TBXAS1, TCF25, TCHP, TCIRG1, TDRD10, TDRD9, TEC, TENT2, TENT5A, TENT5C, TERF2IP, TESC, TESPA1, TET2, TEX264, TEX30, TFEB, TFPI, TFPT, TGFBRAP1, TGOLN2, THEM4, THEMIS2, TIE1,
TIFA, TIFAB, TIMP1, TIPE2, TIPRL, TK2, TLN1, TLNRD1, TLR10, TM2D1, TMC6, TMC8, TMCO1, TMED3, TMED5, TMED8, TMEM109, TMEM119, TMEM123, TMEM131, TMEM144, TMEM154, TMEM156, TMEM167B, TMEM168,
TMEM170B, TMEM185A, TMEM185B, TMEM248, TMEM273, TMEM52B, TMF1, TMLHE, TMOD3, TMX3, TMX4, TNF, TNFAIP2, TNFAIP3, TNFAIP8, TNFAIP8L2-SCNM1, TNFRSF13C, TNFRSF1A, TNFRSF1B, TNFRSF4, TNFSF10, TNFSF13B, TNFSF14, TNFSF8, TNIP1,
TNNI2, TOPBP1, TOR1AIP1, TOR2A, TOR4A, TOX4, TP53BP2, TPK1, TPT1, TRAF3IP3, TRAPPC3, TREML2, TREML4, TRH, TRIM25, TRIM38, TRIM44, TRMO, TRMT2A, TRPV2, TSHZ1, TSPAN15, TSPO, TSPOAP1, TTC13,
TTC14, TTC3, TTC7A, TTLL3, TTYH2, TUBGCP3, TUT7, TWF2, TXLNA, TXNDC11, TXNL4B, TYK2, TYMS, TYROBP, UBASH3B, UBE2J1, UBE4A, UBXN11, UEVLD, UFC1, UFL1, UGT2A3, UGT2B28, UHMK1, UHRF2,
UNC13D, UQCRC2, UROS, USP15, USP24, USP3, USP38, USP4, USP40, USP47, UXT, VAMP3, VAMP5, VAMP7, VAMP8, VAPA, VASH1, VAV1, VAV3, VHL, VILL, VPREB1, VPS11, VPS13C, VPS16,
VPS26B, VPS28, VPS36, VPS37B, VTI1A, WAS, WASF2, WASHC3, WDFY4, WHAMM, WIPF1, WSB1, XAF1, XBP1, XPNPEP1, XRN1, YAF2, YDJC, YOD1, ZBED6, ZBTB16, ZBTB33, ZBTB34, ZBTB47, ZBTB48,
ZC3HAV1L, ZEB2, ZFP91, ZHX1, ZMYND11, ZNF124, ZNF148, ZNF197, ZNF25, ZNF354B, ZNF366, ZNF407, ZNF410, ZNF428, ZNF436, ZNF546, ZNF641, ZNF655, ZNF70, ZNF706, ZNF800, ZNF804A, ZZEF1

Gene set: GSE176008 7 V 2 AZACITIDINE HUMAN
Study: GSE176008
